Organism: Homo sapiens
Source: Harmonizome dataset Tahoe Therapeutics Tahoe 100M Perturbation Atlas
Set type: drug perturbation
Association: gene-drug perturbation associations by differential expression of gene following drug perturbation
Measurement: gene expression by RNA-seq

Increased expression (100):
COL6A3, FNDC3B, AKAP12, VIM, EGFR, AHNAK, TRIO, SBF2, FN1, ABCA1, DGKD, CALD1, KLF7, CD44, MYOF, ERRFI1, TGFBI, DST, ZNF395, MYO10, TNS3, ANXA2, CANX, FAM13A, PPFIBP1,
SMAD3, NDRG1, GOLGB1, HSP90AB1, CADM1, ANO6, LOXL2, ETS1, SLC2A3, AKAP9, FNIP1, MAP4K4, HYCC1, LPP, PRKCSH, TAPBP, VMP1, LDHA, TPM4, FMNL2, RAI14, PLOD2, BBS9, NAV2, SQSTM1,
FLNB, TPM1, HIP1, ITGA2, CTSB, TTC3, GOLGA4, INHBA, MAF, MMP12, HMGA2, FTH1, LRRFIP1, COL5A1, ANKRD12, MAP3K2, CD109, RPS6, TEAD1, NPM1, OSMR, SMURF2, MACF1, EIF4G2, JMJD1C,
PPP3CA, BHLHE40, KTN1, RPS3, UACA, IGF2BP3, RPS4X, TGFB1, IGF2BP2, DOCK5, IGFBP3, MICAL2, PJA2, MYLK, SEC61A1, CLIP2, ELL2, MAP1B, APP, ARHGAP35, RNF144A, USP47, NFE2L1, LRRC49, FRMD6

Decreased expression (100):
- GAPDH (glyceraldehyde-3-phosphate dehydrogenase)
- ZC3HAV1 (zinc finger CCCH-type containing, antiviral 1)
- PDE4D (phosphodiesterase 4D)
- GRB10 (growth factor receptor bound protein 10)
- ASPH (aspartate beta-hydroxylase)
- ZSWIM6 (zinc finger SWIM-type containing 6)
- HSPA5 (heat shock protein family A (Hsp70) member 5)
- HSP90B1 (heat shock protein 90 beta family member 1)
- NLGN1 (neuroligin 1)
- PKM (pyruvate kinase M1/2)
- DTNA (dystrobrevin alpha)
- RABGEF1 (RAB guanine nucleotide exchange factor 1)
- PHLDA1 (pleckstrin homology like domain family A member 1)
- PLEC (plectin)
- FTL (ferritin light chain)
- VEGFA (vascular endothelial growth factor A)
- SDK1 (sidekick cell adhesion molecule 1)
- CXCL8 (C-X-C motif chemokine ligand 8)
- LOC112694756 (uncharaterized LOC112694756)
- HLA-B (major histocompatibility complex, class I, B)
- TENT5A (terminal nucleotidyltransferase 5A)
- MDM2 (MDM2 proto-oncogene)
- INTS6 (integrator complex subunit 6)
- P4HB (prolyl 4-hydroxylase subunit beta)
- CDK13 (cyclin dependent kinase 13)
- STK17A (serine/threonine kinase 17a)
- RPLP1 (ribosomal protein lateral stalk subunit P1)
- PMAIP1 (phorbol-12-myristate-13-acetate-induced protein 1)
- NALF1 (NALCN channel auxiliary factor 1)
- KCTD16 (potassium channel tetramerization domain containing 16)
- GLCCI1 (glucocorticoid induced 1)
- ZNF207 (zinc finger protein 207)
- WNK1 (WNK lysine deficient protein kinase 1)
- FBXL7 (F-box and leucine rich repeat protein 7)
- GNB1 (G protein subunit beta 1)
- KCNQ5 (potassium voltage-gated channel subfamily Q member 5)
- NAMPT (nicotinamide phosphoribosyltransferase)
- CEP128 (centrosomal protein 128)
- TMSB10 (thymosin beta 10)
- ALCAM (activated leukocyte cell adhesion molecule)
- VDAC1 (voltage dependent anion channel 1)
- CSNK1A1 (casein kinase 1 alpha 1)
- NUP98 (nucleoporin 98 and 96 precursor)
- IFIT2 (interferon induced protein with tetratricopeptide repeats 2)
- RPL3 (ribosomal protein L3)
- ASNS (asparagine synthetase (glutamine-hydrolyzing))
- HYOU1 (hypoxia up-regulated 1)
- TXNIP (thioredoxin interacting protein)
- WARS1 (tryptophanyl-tRNA synthetase 1)
- CHCHD2 (coiled-coil-helix-coiled-coil-helix domain containing 2)
- TXNRD1 (thioredoxin reductase 1)
- WWOX (WW domain containing oxidoreductase)
- SETX (senataxin)
- RPLP2 (ribosomal protein lateral stalk subunit P2)
- RAPGEF6 (Rap guanine nucleotide exchange factor 6)
- MT2A (metallothionein 2A)
- KPNA4 (karyopherin subunit alpha 4)
- GALNT18 (polypeptide N-acetylgalactosaminyltransferase 18)
- KIF4A (kinesin family member 4A)
- FAF1 (Fas associated factor 1)
- MAP2K1 (mitogen-activated protein kinase kinase 1)
- IQCJ-SCHIP1 (IQCJ-SCHIP1 readthrough)
- EPHA4 (EPH receptor A4)
- RPS11 (ribosomal protein S11)
- IARS1 (isoleucyl-tRNA synthetase 1)
- RPL35 (ribosomal protein L35)
- SMC4 (structural maintenance of chromosomes 4)
- USP34 (ubiquitin specific peptidase 34)
- MKLN1 (muskelin 1)
- RIGI (RNA sensor RIG-I)
- GFPT1 (glutamine--fructose-6-phosphate transaminase 1)
- UBAP2 (ubiquitin associated protein 2)
- TUSC3 (tumor suppressor candidate 3)
- NUCKS1 (nuclear casein kinase and cyclin dependent kinase substrate 1)
- RFX8 (regulatory factor X8)
- SYT1 (synaptotagmin 1)
- TPT1 (tumor protein, translationally-controlled 1)
- CKAP4 (cytoskeleton associated protein 4)
- PLOD1 (procollagen-lysine,2-oxoglutarate 5-dioxygenase 1)
- ADAMTS6 (ADAM metallopeptidase with thrombospondin type 1 motif 6)
- ROBO2 (roundabout guidance receptor 2)
- ZEB1 (zinc finger E-box binding homeobox 1)
- KDM4C (lysine demethylase 4C)
- CDH12 (cadherin 12)
- LRP1B (LDL receptor related protein 1B)
- RPS5 (ribosomal protein S5)
- WDPCP (WD repeat containing planar cell polarity effector)
- DGKI (diacylglycerol kinase iota)
- DDX60 (DExD/H-box helicase 60)
- LRRC23 (leucine rich repeat containing 23)
- MAP3K13 (mitogen-activated protein kinase kinase kinase 13)
- CCT6A (chaperonin containing TCP1 subunit 6A)
- HS6ST3 (heparan sulfate 6-O-sulfotransferase 3)
- GLYATL2 (glycine-N-acyltransferase like 2)
- POFUT4 (protein O-fucosyltransferase 4)
- PTPRD (protein tyrosine phosphatase receptor type D)
- HM13 (histocompatibility minor 13)
- MPRIP (myosin phosphatase Rho interacting protein)
- MBNL1 (muscleblind like splicing regulator 1)
- CSTF3 (cleavage stimulation factor subunit 3)

Set: Larotrectinib sulfate_H4
Larotrectinib sulfate perturbation in H4 cell line (Tahoe Therapeutics)
